Organism: Homo sapiens
Source: Harmonizome dataset LINCS L1000 CMAP Signatures of Differentially Expressed Genes for Small Molecules
Set type: small molecule perturbation
Association: gene-small molecule associations by differential expression of gene following small molecule perturbation
Measurement: gene expression by L1000 assay

Increased expression (69):
- FBN2 (fibrillin 2)
- SRC (SRC proto-oncogene, non-receptor tyrosine kinase)
- H3C10 (H3 clustered histone 10)
- TRAK2 (trafficking kinesin protein 2)
- TXNIP (thioredoxin interacting protein)
- C1S (complement C1s)
- TRIB1 (tribbles pseudokinase 1)
- FAXDC2 (fatty acid hydroxylase domain containing 2)
- PLA2G2A (phospholipase A2 group IIA)
- DLK1 (delta like non-canonical Notch ligand 1)
- CPS1 (carbamoyl-phosphate synthase 1)
- APBB2 (amyloid beta precursor protein binding family B member 2)
- TMT1A (thiol methyltransferase 1A)
- PAPSS2 (3'-phosphoadenosine 5'-phosphosulfate synthase 2)
- H2BC8 (H2B clustered histone 8)
- CCL20 (C-C motif chemokine ligand 20)
- MAP2K5 (mitogen-activated protein kinase kinase 5)
- DKFZP586I1420 (uncharacterized protein DKFZp586I1420)
- SLC24A3 (solute carrier family 24 member 3)
- TMEM100 (transmembrane protein 100)
- CARMIL1 (capping protein regulator and myosin 1 linker 1)
- VCAM1 (vascular cell adhesion molecule 1)
- KIF14 (kinesin family member 14)
- GPM6B (glycoprotein M6B)
- CHEK2 (checkpoint kinase 2)
- PRAME (PRAME nuclear receptor transcriptional regulator)
- MGP (matrix Gla protein)
- OLFM4 (olfactomedin 4)
- C3 (complement C3)
- VPS13C (vacuolar protein sorting 13 homolog C)
- CXCL3 (C-X-C motif chemokine ligand 3)
- ADRB2 (adrenoceptor beta 2)
- RELB (RELB proto-oncogene, NF-kB subunit)
- CCNG2 (cyclin G2)
- NRIP1 (nuclear receptor interacting protein 1)
- DST (dystonin)
- PRKCA (protein kinase C alpha)
- CCN3 (cellular communication network factor 3)
- UCHL1 (ubiquitin C-terminal hydrolase L1)
- CXCL2 (C-X-C motif chemokine ligand 2)
- QPCT (glutaminyl-peptide cyclotransferase)
- NEAT1 (nuclear paraspeckle assembly transcript 1)
- PAN2 (poly(A) specific ribonuclease subunit PAN2)
- ACKR3 (atypical chemokine receptor 3)
- CHI3L2 (chitinase 3 like 2)
- 1060P11.3
- CDH1 (cadherin 1)
- CXCL12 (C-X-C motif chemokine ligand 12)
- FOLR1 (folate receptor alpha)
- TARBP1 (tRNA guanosine 2 -O-methyltransferase TARBP1)
- NID2 (nidogen 2)
- ADGRG6 (adhesion G protein-coupled receptor G6)
- KAT6B (lysine acetyltransferase 6B)
- NR2F2 (nuclear receptor subfamily 2 group F member 2)
- IFI27 (interferon alpha inducible protein 27)
- SPOCK1 (SPARC (osteonectin), cwcv and kazal like domains proteoglycan 1)
- LGR5 (leucine rich repeat containing G protein-coupled receptor 5)
- SCUBE2 (signal peptide, CUB domain and EGF like domain containing 2)
- CDKN1B (cyclin dependent kinase inhibitor 1B)
- ABCA8 (ATP binding cassette subfamily A member 8)
- SERPINA1 (serpin family A member 1)
- THBS1 (thrombospondin 1)
- H1-2 (H1.2 linker histone, cluster member)
- BRD8 (bromodomain containing 8)
- AMIGO2 (adhesion molecule with Ig like domain 2)
- DEPP1 (DEPP autophagy regulator 1)
- SERPINF1 (serpin family F member 1)
- RARRES2 (retinoic acid receptor responder 2)
- KRT19 (keratin 19)

Decreased expression (53):
ACSL1 ADM AMD1 AQP3 AZGP1 CD36 CEACAM6 CEBPA CHI3L1 CYB561 DEGS1 EGR1 EGR2 FABP4 FABP5 G0S2 GNAI1 HOPX HPGD IMPA2 JMJD6 KLHL21 KRT14 KRT6B MCL1
MFAP5 MICALL1 NPR3 OBI1 OXA1L PDLIM2 PEA15 PIP PSPH PTGS2 PTN PXDC1 RGS2 RPIA S100A7 SATB1 SCGB2A1 SDC1 SGK1 SLC1A1 SPP1 SPRR1A SPRR2B TES TFAP2B
TMEM204 UFM1 UPK1B

Gene set: BRD-K42191735_buparlisib_MCF7_3_h_1.11_um
